# Genistein

Organism: Homo sapiens
Source: Harmonizome dataset DeepCoverMOA Drug Mechanisms of Action
Set type: drug perturbation
Association: gene-small molecule associations by differential expression of gene following small molecule perturbation
Measurement: protein expression by mass spectrometry

7-Hydroxyisoflavone with additional hydroxy groups at positions 5 and 4'. It is a phytoestrogenic isoflavone with antioxidant properties. (Chemical Entities of Biological Interest Ontology, CHEBI_28088)

High expression (100):
- PTPRB (protein tyrosine phosphatase receptor type B)
- ADCY10 (adenylate cyclase 10)
- ALK (ALK receptor tyrosine kinase)
- WWC3 (WWC family member 3)
- DHRS2 (dehydrogenase/reductase 2)
- HMCN1 (hemicentin 1)
- TIGD1 (tigger transposable element derived 1)
- PPP4R4 (protein phosphatase 4 regulatory subunit 4)
- DCHS1 (dachsous cadherin-related 1)
- DENND4B (DENN domain containing 4B)
- ZC3H12C (zinc finger CCCH-type containing 12C)
- STARD3NL (STARD3 N-terminal like)
- GBA2 (glucosylceramidase beta 2)
- CCNDBP1 (cyclin D1 binding protein 1)
- PLA2G6 (phospholipase A2 group VI)
- ADGRG6 (adhesion G protein-coupled receptor G6)
- TBP (TATA-box binding protein)
- TP53I3 (tumor protein p53 inducible protein 3)
- GALNT5 (polypeptide N-acetylgalactosaminyltransferase 5)
- RRN3 (RNA polymerase I transcription factor RRN3)
- CCND3 (cyclin D3)
- NR1D2 (nuclear receptor subfamily 1 group D member 2)
- SH2D5 (SH2 domain containing 5)
- SSNA1 (SS nuclear autoantigen 1)
- PMFBP1 (polyamine modulated factor 1 binding protein 1)
- MYBL1 (MYB proto-oncogene like 1)
- NDFIP2 (Nedd4 family interacting protein 2)
- CRABP2 (cellular retinoic acid binding protein 2)
- MICB (MHC class I polypeptide-related sequence B)
- BOD1 (biorientation of chromosomes in cell division 1)
- TMEM106C (transmembrane protein 106C)
- NECTIN1 (nectin cell adhesion molecule 1)
- SGK3 (serum/glucocorticoid regulated kinase family member 3)
- SCLT1 (sodium channel and clathrin linker 1)
- SIPA1L2 (signal induced proliferation associated 1 like 2)
- SETD3 (SET domain containing 3, actin N3(tau)-histidine methyltransferase)
- NEIL3 (nei like DNA glycosylase 3)
- PRDM2 (PR/SET domain 2)
- PROSER3 (proline and serine rich 3)
- CREB3L2 (cAMP responsive element binding protein 3 like 2)
- FBXO33 (F-box protein 33)
- SEMA6B (semaphorin 6B)
- TAF3 (TATA-box binding protein associated factor 3)
- SMARCD3 (SWI/SNF related BAF chromatin remodeling complex subunit D3)
- ABAT (4-aminobutyrate aminotransferase)
- RWDD1 (RWD domain containing 1)
- SLC29A2 (solute carrier family 29 member 2)
- CD151 (CD151 molecule (Raph blood group))
- ZNF503 (zinc finger protein 503)
- ARID5B (AT-rich interaction domain 5B)
- TPM1 (tropomyosin 1)
- FDXR (ferredoxin reductase)
- B4GAT1 (beta-1,4-glucuronyltransferase 1)
- EGR1 (early growth response 1)
- SVIP (small VCP interacting protein)
- ALG8 (ALG8 alpha-1,3-glucosyltransferase)
- SAXO6 (stabilizer of axonemal microtubules 6)
- ZBTB6 (zinc finger and BTB domain containing 6)
- SDHAF3 (succinate dehydrogenase complex assembly factor 3)
- PRKRIP1 (PRKR interacting protein 1)
- ELK4 (ETS transcription factor ELK4)
- AURKAIP1 (aurora kinase A interacting protein 1)
- CHST12 (carbohydrate sulfotransferase 12)
- ISYNA1 (inositol-3-phosphate synthase 1)
- FAM76A (family with sequence similarity 76 member A)
- DEPDC1 (DEP domain containing 1)
- MIB2 (MIB E3 ubiquitin protein ligase 2)
- SARDH (sarcosine dehydrogenase)
- MARCHF7 (membrane associated ring-CH-type finger 7)
- DNLZ (DNL-type zinc finger)
- SLC35E1 (solute carrier family 35 member E1)
- MYBPC1 (myosin binding protein C1)
- DNAH8 (dynein axonemal heavy chain 8)
- ARMC7 (armadillo repeat containing 7)
- ZNRF2 (zinc and ring finger 2)
- COQ4 (coenzyme Q4)
- TTC17 (tetratricopeptide repeat domain 17)
- MTRF1 (mitochondrial translation release factor 1)
- MRPL52 (mitochondrial ribosomal protein L52)
- FAM3A (FAM3 metabolism regulating signaling molecule A)
- BCL3 (BCL3 transcription coactivator)
- CCDC112 (coiled-coil domain containing 112)
- B4GALT4 (beta-1,4-galactosyltransferase 4)
- NEU1 (neuraminidase 1)
- MED10 (mediator complex subunit 10)
- DSCAM (DS cell adhesion molecule)
- DDB2 (damage specific DNA binding protein 2)
- DCBLD1 (discoidin, CUB and LCCL domain containing 1)
- RRM2B (ribonucleotide reductase regulatory TP53 inducible subunit M2B)
- ZCCHC24 (zinc finger CCHC-type containing 24)
- YIPF1 (Yip1 domain family member 1)
- PFKFB1 (6-phosphofructo-2-kinase/fructose-2,6-biphosphatase 1)
- TRAF3 (TNF receptor associated factor 3)
- E2F7 (E2F transcription factor 7)
- ZNF428 (zinc finger protein 428)
- FAS (Fas cell surface death receptor)
- FAT3 (FAT atypical cadherin 3)
- TMEM131L (transmembrane 131 like)
- ADAM22 (ADAM metallopeptidase domain 22)
- MAGEF1 (MAGE family member F1)

Low expression (100):
- MEGF8 (multiple EGF like domains 8)
- PPARD (peroxisome proliferator activated receptor delta)
- CHAC1 (ChaC glutathione specific gamma-glutamylcyclotransferase 1)
- FBLIM1 (filamin binding LIM protein 1)
- FADS1 (fatty acid desaturase 1)
- PTPN18 (protein tyrosine phosphatase non-receptor type 18)
- TNFRSF1A (TNF receptor superfamily member 1A)
- SLC7A11 (solute carrier family 7 member 11)
- MCFD2 (multiple coagulation factor deficiency 2, ER cargo receptor complex subunit)
- KLHL5 (kelch like family member 5)
- SLC38A2 (solute carrier family 38 member 2)
- FAM117A (family with sequence similarity 117 member A)
- APOBEC3F (apolipoprotein B mRNA editing enzyme catalytic subunit 3F)
- ZNF114 (zinc finger protein 114)
- CELSR3 (cadherin EGF LAG seven-pass G-type receptor 3)
- PLK4 (polo like kinase 4)
- CALB2 (calbindin 2)
- TAPT1 (transmembrane anterior posterior transformation 1)
- LTN1 (listerin E3 ubiquitin protein ligase 1)
- ZNF264 (zinc finger protein 264)
- KRT222 (keratin 222)
- ZBED2 (zinc finger BED-type containing 2)
- TFPI (tissue factor pathway inhibitor)
- STC2 (stanniocalcin 2)
- SMAD3 (SMAD family member 3)
- FN1 (fibronectin 1)
- EREG (epiregulin)
- RPP21 (ribonuclease P subunit p21)
- NRP1 (neuropilin 1)
- IGFBP2 (insulin like growth factor binding protein 2)
- RAB43 (RAB43, member RAS oncogene family)
- ZXDB (zinc finger X-linked duplicated B)
- MCTS2 (MCTS family member 2)
- IRAG1 (inositol 1,4,5-triphosphate receptor associated 1)
- B4GALT5 (beta-1,4-galactosyltransferase 5)
- SLC7A2 (solute carrier family 7 member 2)
- KMT2B (lysine methyltransferase 2B)
- PSAT1 (phosphoserine aminotransferase 1)
- SHROOM1 (shroom family member 1)
- SLC25A44 (solute carrier family 25 member 44)
- ZNF518B (zinc finger protein 518B)
- CBX6 (chromobox 6)
- ZC4H2 (zinc finger C4H2-type containing)
- LIN37 (lin-37 DREAM MuvB core complex component)
- TNK2 (tyrosine kinase non receptor 2)
- LSM1 (LSM1 homolog, mRNA degradation associated)
- SLC2A4RG (SLC2A4 regulator)
- CCDC59 (coiled-coil domain containing 59)
- HMGCR (3-hydroxy-3-methylglutaryl-CoA reductase)
- EEF1A1 (eukaryotic translation elongation factor 1 alpha 1)
- PCMTD1 (protein-L-isoaspartate (D-aspartate) O-methyltransferase domain containing 1)
- TRIM16 (tripartite motif containing 16)
- EIF2B4 (eukaryotic translation initiation factor 2B subunit delta)
- NTAN1 (N-terminal asparagine amidase)
- NIBAN1 (niban apoptosis regulator 1)
- ITPR2 (inositol 1,4,5-trisphosphate receptor type 2)
- ORMDL1 (ORMDL sphingolipid biosynthesis regulator 1)
- RAB19 (RAB19, member RAS oncogene family)
- NSA2 (NSA2 ribosome biogenesis factor)
- MFSD8 (major facilitator superfamily domain containing 8)
- ITGA6 (integrin subunit alpha 6)
- ZSCAN31 (zinc finger and SCAN domain containing 31)
- LTBP3 (latent transforming growth factor beta binding protein 3)
- SLC25A36 (solute carrier family 25 member 36)
- IBTK (inhibitor of Bruton tyrosine kinase)
- RIOX1 (ribosomal oxygenase 1)
- SYNE3 (spectrin repeat containing nuclear envelope family member 3)
- UTP11 (UTP11 small subunit processome component)
- USP19 (ubiquitin specific peptidase 19)
- CTSC (cathepsin C)
- CRYM (crystallin mu)
- SIGIRR (single Ig and TIR domain containing)
- SESN2 (sestrin 2)
- BCDIN3D (BCDIN3 domain containing RNA methyltransferase)
- AGPAT4 (1-acylglycerol-3-phosphate O-acyltransferase 4)
- PEX12 (peroxisomal biogenesis factor 12)
- MSMO1 (methylsterol monooxygenase 1)
- BMAL1 (basic helix-loop-helix ARNT like 1)
- SQLE (squalene epoxidase)
- IGF1R (insulin like growth factor 1 receptor)
- SLC7A1 (solute carrier family 7 member 1)
- DUSP6 (dual specificity phosphatase 6)
- FCF1 (FCF1 rRNA-processing protein)
- RGL3 (ral guanine nucleotide dissociation stimulator like 3)
- CNTROB (centrobin, centriole duplication and spindle assembly protein)
- ACTMAP (actin maturation protease)
- CLIC4 (CLIC family member 4)
- GTPBP2 (GTP binding protein 2)
- CEBPB (CCAAT enhancer binding protein beta)
- BRD3 (bromodomain containing 3)
- BHLHE40 (basic helix-loop-helix family member e40)
- PON3 (paraoxonase 3)
- GINS2 (GINS complex subunit 2)
- PABPN1 (poly(A) binding protein nuclear 1)
- DDX52 (DExD-box helicase 52)
- LAMB3 (laminin subunit beta 3)
- EXD2 (exonuclease 3'-5' domain containing 2)
- B3GALNT1 (beta-1,3-N-acetylgalactosaminyltransferase 1 (Globoside blood group))
- ALG14 (ALG14 UDP-N-acetylglucosaminyltransferase subunit)
- GTF3A (general transcription factor IIIA)

Link: https://pubchem.ncbi.nlm.nih.gov/compound/5280961
